# MGS249 C2c12 myotube diff day5 exogenous PGC1a v control GSE4330

Organism: Homo sapiens
Source: Enrichr library SysMyo Muscle Gene Sets
Set type: genes differentially expressed in disease samples or models against controls
Resource: http://sys-myo.rhcloud.com/

Up-regulated or higher (300):
GABARAPL1, LRRC8A, AVPI1, PI4KA, ZZZ3, CDR2L, PSMB10, GSTO1, LDHB, SUCLG1, AIFM1, PIGQ, MICOS10, SHMT1, CTSF, ATP1A1, WHR1, CYC1, TWF2, SDHD, GTPBP2, ACKR3, USP2, NUDT19, SAMM50,
PHB2, PPM1B, AKR1B7, NDUFA8, HIBCH, CHCHD7, PSCA, NDUFA3, DNAJA3, MRPL55, PTGES2, ATP5PO, SMYD2, SHROOM3, MRPL39, USP17LA, ART1, ACAA2, MRPL44, MTERF2, RDH13, MAL, PRELID3B, ATP5F1A, SLC25A11,
NDUFV2, ESRRA, ETFB, NDUFA6, VEGFA, RETREG1, NDUFS5, MTX2, OGDH, NR2C1, NR1I4, MRPL45, GCH1, COX6A1, SIRT3, ID2, NDUFB8, TIMM8B, PFKL, DEB1, AK3, HCCS, S100A1, CIAO1, NDUFB9,
COX17, MRPS34, CRIP2, ACOT13, KLC4, CRLF3, IGFBP2, MRPS21, NSUN4, INPP5J, 9430016H08RIK, COX7B, NDUFB7, NDUFA9, NDUFV1, GLRX3, ADSS1, DLAT, HAGH, COQ10A, CMC2, UQCRC1, MFN1, ATP5F1D, MRPL37,
MRPL46, LONP1, CHPT1, SLC25A5, ZFP930, CS, HSPA9, DLST, DLD, ZFP639, SH3BGR, CAB39, MANF, S100A13, SLC25A20, FOS, ALAS1, LIAS, HSDL2, TPI1, HSPA5, PRDX3, IFI27L1, TRIAP1, MAPKAPK2,
PYGM, GFM1, TIMM10, NDUFAF1, AK1, SDHA, MRPL13, PPIF, TRP53INP2, 1110008F13RIK, AKAP1, LRPPRC, MIDN, ACO2, CHCHD3, 2310061I04RIK, NDRG2, GM6444, POLR2F, PMM1, FDX1, RRM2, PHLDA1, NKIRAS1, IDH3A,
UQCRH, GATA3, TMEM14C, 1110001J03RIK, MOCS2, MRPL20, ETFA, C1QBP, DDT, COMT, OXCT1, ATP5PF, SNX14, PPTC7, GHITM, COX6C, CASP6, AKR1B8, PEX2, MRPL43, SLBP, TIMM22, COX7A1, IFRD1, CISD1,
GMNN, AP2M1, TNNI3, DDIT3, MRPL4, RETSAT, MRPL12, CIAO2A, SUCLA2, IGKV8-19, TOMM40, GINM1, TRAK2, ISCA1, LPIN1, RUSC1, HIBADH, ATP6V1C1, MRPS25, PHYH, SGTA, NDRG4, DDIT4, OGFOD2, ZFP385A,
SLC20A1, NIPSNAP2, NDUFB5, MRPL34, IDH3G, OSBPL1A, DCAF11, LRBA, VEGFB, GM15118, PRDX5, 1700021F05RIK, COQ9, TCN2, MYL2, SLC31A1, ATP6V1D, RNF5, NDUFAF4, MDH2, MT1, MRPL15, ACADM, PFKP, ACOT7,
ETHE1, HIGD2A, AUH, SLC25A4, MPC2, FAM162A, ATN1, COX14, MRPS5, DBT, MRPL35, CMPK1, STARD7, 2010107E04RIK, RRM1, DNAJB9, 1110008P14RIK, CKMT2, GRSF1, NDUFA11, ATP5F1C, SLC25A39, 0610012G03RIK, MRPL42, MRPL58,
NDUFA5, SDC4, NPPB, GRPEL1, SMPD1, SLC16A1, DUS1L, ABCD3, VDAC2, CHCHD10, FLNB, ISCA2, GDF15, PDHA1, SDHC, COQ5, DYNLL2, NR0B2, NCDN, CSN1S1, DGAT1, ACY3, TIMM44, TIMM17A, PNPLA2,
SDHB, SLIRP, CIDEB, UQCR10, BC002163, ADSL, PCOLCE, SLC12A7, DNAJC15, UPP1, SOD2, NDUFB10, TXN2, NDUFS1, NDUFB6, PDHB, BZW2, SCN1B, GARS1, UQCRC2, TFRC, TMEM147, PDK4, SMIM11, ETFDH

Study: GSE4330
